Organism: Homo sapiens
Source: Enrichr library LINCS L1000 Chem Pert Consensus Sigs
Set type: genes differentially expressed after treatment with a drug or compound
Resource: https://maayanlab.cloud/sigcom-lincs/#/Download

Up-regulated or higher (249):
OPHN1, CHRDL1, ALDH1A3, TFRC, TIMP3, EMP2, CD200, OLFML3, FOSB, IFI27, DSP, AHNAK2, SPARC, PGF, TIPARP, OLFML2A, PAN2, DPYSL3, SYT1, ABCG2, BST2, RFX5, SERPINA3, TAGLN3, ASCL1,
GPX3, FSD1, DKK2, PLK2, ACTG2, SYT17, IGF2BP3, CAV2, DLC1, ACTA2, OAT, FKBP1B, CYP26B1, STN1, PLIN2, LDB2, KRT8, SERPINE1, B4GALT6, PCYOX1L, F2RL1, ADGRF5, PFKM, MSMO1, AREG,
F12, PLAT, LTA4H, PTGIS, GM2A, LXN, LGALS1, NEBL, GCH1, TUBA1A, SCNN1A, CTNNB1, STON1, PRR7, AKAP12, ATP1A1, KRT81, ALDH3A2, TNNT1, RBP1, GRK5, KRT23, RGS4, SEC23A, IFIT1,
ARHGAP29, TMEM14A, SFRP4, PLA2G2A, KRT19, CFD, CAV1, EDN3, PLS1, PCSK2, DNAJC12, ADIRF, METRN, PEG3, PBX1, CRABP2, NIPSNAP1, MMP11, ADD3, CDKN1A, ISLR, IER3, FLT1, SLC35G2, ITM2C,
ARL3, PAPSS1, BEX1, ANXA6, TCEAL2, MYOF, FADS1, AHNAK, FHL1, MGP, MMD, GJA1, MARCKSL1, FXYD6, PIGP, TSPAN7, PDE8B, GSTM3, FNBP1L, LGALS3BP, MN1, SOX4, S100A14, GNG4, ELK3,
SRPX, PJA2, EHBP1, ADGRG2, RPA3, SERPINA5, ACOX2, YWHAZ, CCNG2, FLNB, RAB25, DPYSL2, CHST15, ELOVL5, CRABP1, PEG10, SLC1A1, EFNA1, MSN, CYB5A, MTMR11, RGS10, KLF2, RBBP4, MLF1,
SCPEP1, TPD52, CTNND1, WASF1, TCTA, PROM1, G0S2, OPN3, PGAM1, CDH1, FZD2, PRKAR2B, TM4SF1, ARHGAP32, SERPINB9, TMEM230, APOLD1, KRT18, RAB29, THBS2, CST1, JAM3, TUBB2B, GLRX, IL1B,
ENPP1, SIX1, CCN5, SGCE, ACOT9, PRSS3, TP53I3, DUSP1, EIF5A, MTUS1, FABP4, SCD, GBP2, ID3, LAMB1, TMEM135, HILPDA, CLIC4, NLGN4X, VCAN, MYH10, RIMS3, ABLIM1, LGMN, KRT7,
IGFBP6, BEX3, GAS1, ALDOC, FN1, MCAM, POSTN, AHR, MARCKS, PXDN, TSPAN13, RRAS, RAB11FIP1, CCK, LOXL2, INHBA, TAGLN2, AXL, AEBP1, PALLD, GPRC5A, ISG15, LIMA1, AKR1B10, HSD17B6,
PNMA2, SPINT2, DHRS2, RAPGEF5, TMSB15A, SKAP2, NDUFAF3, EZR, TCF7L2, IFI6, WWTR1, NME7, ACKR3, CNTNAP2, PPA1, ISL1, OSR2, EYA1, SLC2A5, REEP1, CX3CR1, OGN, MYH11, SAT1

Down-regulated or lower (245):
A2M, ABCC4, ACSM3, ADGRA3, ADRM1, AKAP8, AKT1, ANAPC2, ANKRD12, ANKRD49, AP5Z1, AQP3, ASNS, ATF5, AURKA, AXIN1, AZU1, BAG1, BCAT1, BCL2L1, BID, BIN1, BMP2K, BPI, BRD4,
BRMS1, BRPF1, CARTPT, CASP3, CBS, CCDC86, CCDC93, CCL13, CCL18, CCL19, CCL5, CCN3, CD2, CD320, CD8A, CDC25A, CDC34, CEACAM8, CENPT, CH25H, CHAC1, CHERP, CHL1, CHORDC1, CIZ1,
CLC, CLIC2, CLPX, CLU, CNNM3, CNOT4, COBLL1, COL18A1, COL4A5, CPB1, CREBBP, CRISP3, CRYM, CSF2RB, CST7, CTNS, CTSW, CXCL13, CXCL14, CYTIP, DBF4, DCAF15, DEFA4, DENND1B, DNAJC2,
DOCK10, DPH2, DPP4, DUS1L, ECPAS, EIF1AY, EIF5B, ELANE, ELOA, EMC3, FAM193A, FASTKD5, FCER1A, FGFR3, FKBP11, FOSL1, FOXM1, FPR3, GMPR, GNA11, GPC1, GPNMB, GPR171, GRIA2, GRWD1,
GZMA, GZMB, HBD, HGS, HIP1R, HMG20B, HPN, HSPA1A, IDO1, IL1R2, IL7R, ITK, JADE2, JMJD6, KCTD5, KDM5D, KEAP1, KHSRP, KLF13, KLHL21, KLRB1, KMT2B, KRT17, LAMP3, LANCL2,
LCN2, LGALS8, LRIG1, LSG1, LTF, MCM9, MCOLN1, MFSD12, MGLL, MGRN1, MICALL1, MRPS2, MS4A3, MSRB1, MYO1D, NAPA, NCLN, NELFB, NEO1, NFATC3, NFE2L1, NOP2, NPL, NSMAF, NSMF,
NUP85, NXN, P4HTM, PARVB, PCDH9, PDE4D, PDZK1IP1, PGGHG, PIAS4, PIEZO1, PIM2, PIP5K1C, PLA2G15, PLBD1, PLTP, PMPCA, POLR2A, POLR3E, POLRMT, PPIF, PQBP1, PRG2, PRKRIP1, PRR5, PRSS21,
PSAT1, PUF60, RABEP2, RBM38, RELB, RNF220, RRBP1, RRP15, RRP9, RRS1, RXRA, S100A12, S100A6, SACM1L, SCARA3, SEC16A, SECISBP2L, SF3A2, SIK3, SKAP1, SLA, SLC27A3, SLC30A1, SLC35D1, SLC43A1,
SLC4A1, SLC61A1, SLC6A8, SLC7A1, SLC7A11, SLC7A8, SNAPC4, SNRNP70, SNX11, SOSTDC1, SOWAHC, SPHK1, SPINK5, SPOUT1, SPR, SRM, SRRT, SSNA1, STATH, SUV39H1, TARP, TATDN2, TDO2, TESK1, TGFBR3,
TKTL1, TP63, TRIM29, TRPS1, TTC38, TXNDC9, UAP1L1, UBAC1, UBIAD1, USP47, ZBED1, ZBTB16, ZCCHC2, ZFP36L2, ZIC1, ZNF282, ZNF394, ZNF430, ZNF432, ZNF468

Gene list: SA-247714
